# Potential Plagl1 Vessel Development GSE154577 1

Organism: Homo sapiens
Source: Enrichr library RNAseq Automatic GEO Signatures Human
Set type: genes differentially expressed between conditions of a GEO RNA-seq study

Up-regulated or higher (250):
ABCC1, ABHD10, ACLY, ACTN1, ADAM10, ADI1, ADIPOR1, ADSS2, AGFG1, AHCTF1, ALCAM, ALDH18A1, ANKRD27, ANLN, ANTXR1, ANXA2, AP3M1, APPL1, ARFGEF2, ATL2, ATL3, ATP11C, ATP13A3, ATP6V1G1, ATR,
ATXN10, ATXN7L3B, AURKA, AXL, B4GALNT4, BCAT1, BMP2K, BPNT2, BTBD3, BUD23, C5orf24, CALM2, CANX, CARNMT1, CAV1, CCN1, CCNA2, CCND1, CD46, CDK6, CDV3, CEP20, CFAP97, CFL2, CLDN11,
CLIC4, CNN2, COMMD2, COMMD8, CRIM1, CSK, CYB5B, DCP2, DDAH1, DDX5, DENR, DFFA, DICER1, DKK3, DNAAF5, DNAJB6, DSE, DTL, DYRK2, EDEM1, EIF4EBP2, EPAS1, EPRS1, ERCC2, ERO1A,
ETS2, FAF1, FAM3C, FARSB, FBXO28, FDFT1, FERMT2, FGF2, FHL2, FLNB, FNDC3A, FRMD6, FYCO1, GALNT6, GLO1, GLS, GNB4, GNG12, GNPNAT1, GPN3, GSPT1, GXYLT1, HBS1L, HIPK3, HNRNPDL,
HSBP1, HSDL2, ILF2, INSIG1, IRS1, ITGA4, ITGAV, ITGB1, JADE2, JKAMP, KIAA1191, KIF2A, KPNA3, KRT18, KRT8, LAMB1, LARP1, LARP4B, LBR, LDLR, LEPROT, LIFR, LIN7C, LRRC8D, LYPLA1,
MAGT1, MAP4K5, MAP7D3, MAPRE1, ME2, MICAL2, MNAT1, MORF4L1, MORF4L2, MRPL42, MYBL1, MYC, MYL12A, MYO5A, NELFCD, NLN, NOL4L, NOP14, NPM1, NPTN, NSF, NSL1, OGFRL1, OTUD4, PABPC1,
PANK3, PAWR, PCNP, PCNX4, PCYOX1, PDCD5, PDE1C, PDZD8, PGRMC1, PHTF2, PIK3C2A, PLAGL2, PLK1, PLK2, PLOD2, POLR3G, PRDX2, PRKAR1A, PRKCA, PRR13, PSAT1, PTTG1IP, QSER1, RAI14, RBM3,
RBMX, REEP4, RFTN1, RNF11, RO60, ROCK2, RPE, RPL14, RPL26, RRP1B, RTN3, S100A10, SAMD4A, SAR1A, SEC61G, SEPHS2, SEPTIN11, SETD7, SGK3, SGMS2, SGTB, SIPA1L1, SLC16A1, SLC25A37, SLC26A2,
SLC39A10, SLC44A1, SLMAP, SNAPC1, SNRNP27, SOD1, SPARC, SPART, SSR1, STRAP, STYX, SUCO, SYPL1, SZRD1, TBC1D4, TBC1D9, TCP1, TFG, TGFBR1, THBS1, THY1, TIMM17A, TMED10, TMEM41B, TNPO1,
TRAK2, TRAM1, TRMT10C, TSLIG3A, TSNAX, TWF1, UACA, UBE2D3, UBE2K, UBE2Q2, UBE2V2, UCHL5, UCP2, VCF1, VCL, VPS33A, VPS54, WDR43, WWC1, XPO5, XPOT, YAP1, YES1, YWHAH, YWHAQ

Down-regulated or lower (250):
ABCC5, ACVR1B, ADCK2, ADCY6, ADGRL2, AGBL5, AGPAT1, AIDA, AMMECR1L, ANGEL1, ANKRD10, ANKRD9, APH1A, ARHGAP27, ARK2N, ARL13B, ATP2A3, B4GALT1, B4GALT5, BANF1, BCL7A, BLMH, BOD1, BRI3BP, BRPF3,
BSDC1, C22orf46P, CALU, CARHSP1, CCDC117, CCDC93, CCNE1, CCPG1, CDCA5, CDK2, CDKN1A, CDKN1B, CELSR2, CEMIP2, CFAP410, CHFR, CHMP3, CHST14, CIC, CNNM2, CNNM4, CNOT7, CNP, CRK, CTNS,
CYB5D1, CYRIB, DAG1, DCAF12, DCAF5, DDX10, DDX18, DERL1, DNAJC3, DNMT3B, DPYSL3, DUSP16, DYNLL2, E2F2, E2F7, EHBP1L1, EHD3, ELOA, ERAP1, ERCC6L, ESCO2, FAM133B, FAM168B, FBXO21, FOXO4,
FXR2, FZD1, GABPA, GALNT11, GARS1, GATC, GBA1, GHDC, GINS3, GIT1, GNPTAB, GOLGA1, GOLM2, GOPC, GPATCH11, GPATCH3, GPR107, GPR153, GPR161, GPRIN1, GPX3, GRK2, GUSB, H1-10, H3-3A,
HAPLN3, HIC2, HNRNPA0, ICMT, IGSF3, ILRUN, ING5, INPP5K, IP6K1, IQCE, IRF7, ITM2B, JARID2, JRK, KATNAL1, KCTD2, KCTD5, KDM2A, KHNYN, KIDINS220, KIF26A, LAPTM4A, LMTK2, LRRC8A, LSM14B,
MADD, MAML1, MAN2A2, MAP1LC3B, MAP2K4, MAP2K7, MAP3K3, MAPKAP1, MARK2, MBTPS1, MCFD2, MCUR1, MEST, MEX3C, MIS18A, MRPL45, MSH2, NAB1, NCOA7, NDRG3, NEU1, NSD2, NSMF, NTN1, NXF1,
OAS3, ORMDL3, OS9, OXR1, PAXIP1, PCED1A, PDIA4, PDPK1, PEX6, PGPEP1, PIP4K2B, PLCD3, PPP1CC, PPP2R1B, PPP3R1, PRMT2, PSEN1, PTEN, PTPMT1, PTPN14, PTPRA, PYGO2, RAB7A, RAD21, RAD54L2,
RBFOX2, RBPJ, RCC2, RDX, REPS1, RMND5B, RNF130, RNF145, RNF41, RPRD1B, SBF1, SBK1, SCAF1, SCRN2, SDE2, SEC62, SEL1L, SEMA6B, SKI, SLC35D1, SLC36A1, SLC39A9, SLC45A4, SLK, SLU7,
SMAP1, SMARCD2, SMCR8, SMPD1, SOCS7, SP3, SPRING1, STARD3, STK35, STMN1, STX12, TADA3, TAF4, TBC1D13, TCF19, TEX261, TFDP1, TIAM1, TK2, TMED4, TMEM106C, TMEM127, TMEM129, TMEM250, TMEM59,
TMEM65, TMEM9B, TMX1, TOMM20, TOR1B, TRIM52, TRUB2, TULP3, TYW1, UBR7, UBXN2B, USP53, WDR5, WDR70, WDR82, ZBED4, ZCCHC3, ZDHHC4, ZFAND3, ZFP41, ZFYVE26, ZHX1, ZNF12, ZNF266, ZNF316

Study: GSE154577
